Experiment: SOX2 DEFICIENCY HUMAN GSE42937 CREEDSID GENE 348 DOWN
Species: Homo sapiens
Database: ChEA3 benchmark signatures
Content: genes that go down after a single transcription factor is knocked out, knocked down or overexpressed (GEO study)

Genes (272):
AASS, ABL1, ADAM21, ADAMTS18, ADAT1, ADGRA3, ADGRL2, ADM, AGR2, ANKRD18A, ANKRD28, ARHGAP24, ARMCX6, ASXL3, AVPR1B, BBS4, BCKDHB, BCL9, BCORP1, BIRC3, BTD, C1QTNF3-AMACR, C1QTNF9B, C5AR2, CA8,
CALHM5, CAVIN2, CBR4, CBY2, CCN2, CD177, CD200, CD28, CD69, CD83, CDH2, CDKN2C, CEMIP2, CENPI, CENPU, CEP44, CEP57L1, CHIT1, CHRDL1, CLDN12, CLIC5, COL3A1, COL5A2, COMMD3, COQ3,
CPM, CTNND1, CUL1, CYB5R1, CYLD, CYP2B7P, CYP2F1, DLGAP1-AS1, DNAJC24, DNMBP, DPH5, DSC1, DSC3, DSE, DTX3L, DUSP19, DUSP6, EDNRA, EGFR, EGR1, EIF2AK4, EIF4E3, EPHA7, ERAP2, EREG,
ETFBKMT, EVI2B, FAM171B, FAS, FBN2, FBXL19-AS1, FER, FGF10, FMN1, FRMD5, FST, GASK1B, GDE1, GEMIN6, GJA1, GNPDA2, GOLPH3L, GPAT3, GSTA4, GXYLT2, GYG1, HBP1, HDAC9, HELB, HILPDA,
HK2, HMG20A, HSPA13, ID4, IFIH1, IFT46, IL17RD, IL1A, IMMP1L, INO80C, INTU, IPO8, ISL1, ITGB3BP, JAG1, KDM5D, KIF27, KIT, KLRC4-KLRK1, KRTAP10-3, KRTAP20-1, LCE2C, LGI1, LINC00472, LINC01521,
LIPK, LPAR6, LSM11, MACF1, MAMDC2, MAP2K4, MAT2B, MCCC1, MCTP1, MED23, METTL18, MICU3, MIR106A, MIR19B2, MIR23B, MIR31, MIR34A, MIR92A2, MMP10, MRFAP1L1, MS4A1, MUC21, MYCNOS, MYO10, MYO1E,
NCEH1, NECAB1, NELL2, NLGN4X, NR2F1, NRG1, NSUN3, NSUN6, NTS, NUAK1, NUDT12, OGFRL1, OR1D5, OR1F2P, OR1Q1, OR52A1, OR6P1, OSBPL10, OSGEPL1, OSMR, OSR2, OXSM, PAFAH2, PCDH18, PCDHA10,
PCDHB2, PEX3, PHF6, PIK3R1, PIK3R6, PKD2, PLA2G5, PLEKHF2, PLEKHG1, PLEKHH1, PMAIP1, POLB, POT1, PPIC, PPM1B, PPP3R2, PRMT6, PROK2, PRSS40A, PTBP2, PUS10, RASA1, RBFOX2, RBM41, RBMS3,
RBMY2EP, RCBTB2, RERE, RLN2, RNFT2, RWDD2A, RWDD2B, SEMA3A, SEPTIN14P20, SFR1, SHROOM3, SLAIN1, SLC15A2, SLC26A9, SLC35E3, SLC39A10, SLC66A3, SLFN12L, SLIT2, SMCO2, SNAI3-AS1, SNORD14E, SNORD45C, SOX2, SPATA9,
SPIC, SPRR2D, SSR1, STEAP2, STK17B, STMN1, TBC1D22A-AS1, TCEANC2, TFDP2, TGFBRAP1, TGIF1, THBS1, THOC7, THSD7A, THUMPD3-AS1, TIAM1, TIFA, TIGD2, TMC1, TMEM131L, TMEM184C, TMEM229B, TMEM47, TMTC3, TNFAIP3,
TP53INP1, TP63, TRAK1, TREML3P, TRGV7, TRMT1L, TRPC1, TTC23, UBE2D1, VIPAS39, VLDLR, WDR12, WDR44, XRCC4, YAE1, ZFHX4, ZNF546, ZNF667-AS1, ZNF680, ZNF860, ZSCAN16, ZSCAN31
